Organism: Homo sapiens
Source: Harmonizome dataset Tahoe Therapeutics Tahoe 100M Perturbation Atlas
Set type: drug perturbation
Association: gene-drug perturbation associations by differential expression of gene following drug perturbation
Measurement: gene expression by RNA-seq

Increased expression (100):
PABPC1, EEF2, FAT1, GPRC5A, GOLGA4, SRRM2, RPS6, ITPRID2, AKAP9, RACK1, GFPT1, FTH1, VEGFA, RPL3, DSPP, EEF1A1, RPS12, RPS2, HSP90B1, RPS18, PHLDA1, EIF4B, LMO7, ARF4, TTC3,
P4HB, NDRG1, P4HA1, RNF145, RPS3, COPA, RPL21, DSCAM, GAPDH, TMF1, BRD2, PGM3, RPLP0, MLEC, TXNRD1, CALU, MYH9, HSPA9, SEC31A, ABHD2, BNIP3L, RPL26, PRAG1, COG6, ARRDC3,
PAG1, EEF1G, ESYT2, HSP90AB1, GOLGB1, SPTBN1, SEC24A, TES, UBN2, PPP1R15A, AREG, FHIP1A, SNX9, KTN1, JMY, MINDY2, BOD1L1, ACBD3, HIVEP2, TXNIP, UBA6, KIF5B, TNFRSF21, YBX1, EZR,
TPM3, SEC24D, ZFC3H1, PDIA6, RPL7, EIF1, LRP6, PRRC1, RPS17, BHLHE40, NR4A1, KMT2C, SUCO, RNMT, PDXDC1, KCNK1, SEMA3C, TBC1D15, SEC16A, SPRED2, SLC7A11, BAZ2A, PTEN, TJP1, MAL2

Decreased expression (100):
- CD55 (CD55 molecule (Cromer blood group))
- THSD4 (thrombospondin type 1 domain containing 4)
- PDE4D (phosphodiesterase 4D)
- STAT1 (signal transducer and activator of transcription 1)
- PARP14 (poly(ADP-ribose) polymerase family member 14)
- HNRNPA2B1 (heterogeneous nuclear ribonucleoprotein A2/B1)
- TMSB10 (thymosin beta 10)
- TPT1 (tumor protein, translationally-controlled 1)
- RIGI (RNA sensor RIG-I)
- ZC3HAV1 (zinc finger CCCH-type containing, antiviral 1)
- MX1 (MX dynamin like GTPase 1)
- RNF213 (ring finger protein 213)
- SP100 (SP100 nuclear body protein)
- IMMP2L (inner mitochondrial membrane peptidase subunit 2)
- HSPA5 (heat shock protein family A (Hsp70) member 5)
- MSI2 (musashi RNA binding protein 2)
- RAD51B (RAD51 paralog B)
- RPLP1 (ribosomal protein lateral stalk subunit P1)
- GMDS (GDP-mannose 4,6-dehydratase)
- AOPEP (aminopeptidase O (putative))
- PTPRK (protein tyrosine phosphatase receptor type K)
- ACTN4 (actinin alpha 4)
- PLSCR1 (phospholipid scramblase 1)
- VCL (vinculin)
- FHIT (fragile histidine triad diadenosine triphosphatase)
- DENND1A (DENN domain containing 1A)
- IFI6 (interferon alpha inducible protein 6)
- IL1RAPL1 (interleukin 1 receptor accessory protein like 1)
- RPS6KA5 (ribosomal protein S6 kinase A5)
- FLNB (filamin B)
- XAF1 (XIAP associated factor 1)
- HLA-B (major histocompatibility complex, class I, B)
- SERINC5 (serine incorporator 5)
- LGR5 (leucine rich repeat containing G protein-coupled receptor 5)
- ANXA2 (annexin A2)
- DDX60L (DExD/H-box 60 like)
- MAML2 (mastermind like transcriptional coactivator 2)
- SLCO1B3-SLCO1B7 (SLCO1B3-SLCO1B7 readthrough)
- TAS2R14 (taste 2 receptor member 14)
- RPS24 (ribosomal protein S24)
- FRMD5 (FERM domain containing 5)
- PTMA (prothymosin alpha)
- SERPINB5 (serpin family B member 5)
- SPINK13 (serine peptidase inhibitor Kazal type 13)
- DSG3 (desmoglein 3)
- CUX1 (cut like homeobox 1)
- RBM25 (RNA binding motif protein 25)
- MX2 (MX dynamin like GTPase 2)
- ACTG1 (actin gamma 1)
- RPL34 (ribosomal protein L34)
- IGF1R (insulin like growth factor 1 receptor)
- PTPRB (protein tyrosine phosphatase receptor type B)
- NT5C2 (5'-nucleotidase, cytosolic II)
- MCU (mitochondrial calcium uniporter)
- KRT8 (keratin 8)
- KLF5 (KLF transcription factor 5)
- RPS21 (ribosomal protein S21)
- PTPRG (protein tyrosine phosphatase receptor type G)
- FOXP1 (forkhead box P1)
- LRRFIP1 (LRR binding FLII interacting protein 1)
- IFIH1 (interferon induced with helicase C domain 1)
- OAS3 (2'-5'-oligoadenylate synthetase 3)
- PITPNC1 (phosphatidylinositol transfer protein cytoplasmic 1)
- UBE2E2 (ubiquitin conjugating enzyme E2 E2)
- ZSWIM6 (zinc finger SWIM-type containing 6)
- CEACAM5 (CEA cell adhesion molecule 5)
- F3 (coagulation factor III, tissue factor)
- EXOC4 (exocyst complex component 4)
- TLN2 (talin 2)
- TBL1XR1 (TBL1X/Y related 1)
- RPL35A (ribosomal protein L35a)
- MTAP (methylthioadenosine phosphorylase)
- PIK3AP1 (phosphoinositide-3-kinase adaptor protein 1)
- PPP3CA (protein phosphatase 3 catalytic subunit alpha)
- PSD3 (pleckstrin and Sec7 domain containing 3)
- EPS8 (EGFR pathway substrate 8, signaling adaptor)
- RSAD2 (radical S-adenosyl methionine domain containing 2)
- COBL (cordon-bleu WH2 repeat protein)
- BACE2 (beta-secretase 2)
- HNRNPH1 (heterogeneous nuclear ribonucleoprotein H1)
- PLAC8 (placenta associated 8)
- FUS (FUS DNA/RNA binding protein)
- LAMA4 (laminin subunit alpha 4)
- EPSTI1 (epithelial stromal interaction 1)
- RPL38 (ribosomal protein L38)
- HERC6 (HECT and RLD domain containing E3 ubiquitin protein ligase family member 6)
- TRAPPC9 (trafficking protein particle complex subunit 9)
- INTS6 (integrator complex subunit 6)
- DIAPH2 (diaphanous related formin 2)
- AGAP1 (ArfGAP with GTPase domain, ankyrin repeat and PH domain 1)
- PCSK6 (proprotein convertase subtilisin/kexin type 6)
- IFI27 (interferon alpha inducible protein 27)
- CATSPERB (catsper channel auxiliary subunit beta)
- RIMKLB (ribosomal modification protein rimK like family member B)
- IFI44 (interferon induced protein 44)
- LPP (LIM domain containing preferred translocation partner in lipoma)
- NPSR1 (neuropeptide S receptor 1)
- SUPT3H (SPT3 homolog, SAGA and STAGA complex component)
- RPS19 (ribosomal protein S19)
- PRSS3 (serine protease 3)

Gene list: Tofacitinib (citrate)_LoVo
Tofacitinib (citrate) perturbation in LoVo cell line (Tahoe Therapeutics)
